# GENES_CORRELATED_WITH_CRKL_DEPENDENCY

Organism: Homo sapiens
Source: MSigDB 2026.2.Hs, computational perturbation signatures

Genes correlated with the sensitivity to CRISPR knockdown of gene CRKL. The procedure to generate this gene set is as follows: we began by generating a CRISPR sensitivity vector using the negative relative cell viability readouts from the DepMap CRISPR screen (release 25Q3, Broad Institute) for gene CRKL. We aligned this dependency data with DepMap global mRNA expression data (CCLE mRNA, release 25Q3), retaining only the 1,106 cell lines present in both datasets. The overlapping samples were randomly partitioned into a Training Set (66%) and a Test Set (34%). Using an information-theoretic association metric, we quantified the association between the CRISPR dependency target and the mRNA expression of every gene in the training set. This process ranked genes based on how closely their expression aligned with the specific gene CRKL CRISPR dependency. Subsequently, we performed a gene set optimization procedure. Using varying numbers of the top-ranked genes we constructed candidate gene signatures. We then computed the association of their ssGSEA-derived enrichment scores against the CRISPR target, and identified the gene set size that maximized the association score in the training data. This procedure defined the final genetic perturbation-based gene set for gene CRKL. Finally, we validated the gene set against the target in the test set to ensure it exceeded a minimum association threshold (0.20).

Members (110):
- NT5E (5'-nucleotidase ecto)
- SDC4 (syndecan 4)
- CD59 (CD59 molecule (CD59 blood group))
- TMEM200B (transmembrane protein 200B)
- CHST3 (carbohydrate sulfotransferase 3)
- S100A13 (S100 calcium binding protein A13)
- IGFBP6 (insulin like growth factor binding protein 6)
- ITGB1 (integrin subunit beta 1)
- RHOC (ras homolog family member C)
- GNG12 (G protein subunit gamma 12)
- SGMS2 (sphingomyelin synthase 2)
- CD151 (CD151 molecule (Raph blood group))
- GRAMD2B (GRAM domain containing 2B)
- HRCT1 (histidine rich carboxyl terminus 1)
- EXT1 (exostosin glycosyltransferase 1)
- HSPG2 (heparan sulfate proteoglycan 2)
- P4HA2 (prolyl 4-hydroxylase subunit alpha 2)
- SRPX2 (sushi repeat containing protein X-linked 2)
- CCN1 (cellular communication network factor 1)
- PTPN14 (protein tyrosine phosphatase non-receptor type 14)
- EPHA2 (EPH receptor A2)
- ITGA2 (integrin subunit alpha 2)
- AMOTL2 (angiomotin like 2)
- THBS1 (thrombospondin 1)
- CLCF1 (cardiotrophin like cytokine factor 1)
- AGRN (agrin)
- GPR39 (G protein-coupled receptor 39)
- LAMB3 (laminin subunit beta 3)
- DCBLD2 (discoidin, CUB and LCCL domain containing 2)
- P3H2 (prolyl 3-hydroxylase 2)
- TGFBI (transforming growth factor beta induced)
- RBMS2 (RNA binding motif single stranded interacting protein 2)
- EHD2 (EH domain containing 2)
- FOSL1 (FOS like 1, AP-1 transcription factor subunit)
- MYOF (myoferlin)
- TGM2 (transglutaminase 2)
- LMNA (lamin A/C)
- ITGAV (integrin subunit alpha V)
- NXNL2 (nucleoredoxin like 2)
- PARVA (parvin alpha)
- ACTBL2 (actin beta like 2)
- BMP1 (bone morphogenetic protein 1)
- S100A10 (S100 calcium binding protein A10)
- MMP14 (matrix metallopeptidase 14)
- PLS3 (plastin 3)
- NTN4 (netrin 4)
- F3 (coagulation factor III, tissue factor)
- CAVIN1 (caveolae associated protein 1)
- BAG3 (BAG cochaperone 3)
- ADM (adrenomedullin)
- PXN (paxillin)
- MATN3 (matrilin 3)
- RRAS (RAS related)
- PHLDB2 (pleckstrin homology like domain family B member 2)
- HTRA1 (HtrA serine peptidase 1)
- LAMB1 (laminin subunit beta 1)
- PLK2 (polo like kinase 2)
- CCDC80 (coiled-coil domain containing 80)
- CAVIN3 (caveolae associated protein 3)
- CLIP4 (CAP-Gly domain containing linker protein family member 4)
- TBC1D2 (TBC1 domain family member 2)
- CCDC9B (coiled-coil domain containing 9B)
- GPC1 (glypican 1)
- PXDC1 (PX domain containing 1)
- AJUBA (ajuba LIM protein)
- AHNAK2 (AHNAK nucleoprotein 2)
- TNFRSF12A (TNF receptor superfamily member 12A)
- CARD10 (caspase recruitment domain family member 10)
- ARHGEF28 (Rho guanine nucleotide exchange factor 28)
- RHBDF1 (rhomboid 5 homolog 1)
- FRMD6 (FERM domain containing 6)
- ITGB5 (integrin subunit beta 5)
- AXL (AXL receptor tyrosine kinase)
- GPX8 (glutathione peroxidase 8 (putative))
- CTSL (cathepsin L)
- CAV1 (caveolin 1)
- LGALS3BP (galectin 3 binding protein)
- NIBAN2 (niban apoptosis regulator 2)
- CAV2 (caveolin 2)
- KDELR3 (KDEL endoplasmic reticulum protein retention receptor 3)
- ABLIM3 (actin binding LIM protein family member 3)
- COL12A1 (collagen type XII alpha 1 chain)
- PHLDA3 (pleckstrin homology like domain family A member 3)
- PLEC (plectin)
- WWTR1 (WW domain containing transcription regulator 1)
- PRSS23 (serine protease 23)
- PLCD3 (phospholipase C delta 3)
- TPM1 (tropomyosin 1)
- PTGES (prostaglandin E synthase)
- CTSA (cathepsin A)
- UBTD1 (ubiquitin domain containing 1)
- SNX33 (sorting nexin 33)
- RAI14 (retinoic acid induced 14)
- EGFR (epidermal growth factor receptor)
- CRIM1 (cysteine rich transmembrane BMP regulator 1)
- PSORS1C1 (psoriasis susceptibility 1 candidate 1)
- RND3 (Rho family GTPase 3)
- ITGA3 (integrin subunit alpha 3)
- CD63 (CD63 molecule)
- TMBIM1 (transmembrane BAX inhibitor motif containing 1)
- GPRC5A (G protein-coupled receptor class C group 5 member A)
- PPIC (peptidylprolyl isomerase C)
- ANXA2 (annexin A2)
- UACA (uveal autoantigen with coiled-coil domains and ankyrin repeats)
- AVPI1 (arginine vasopressin induced 1)
- FHL2 (four and a half LIM domains 2)
- CAPN2 (calpain 2)
- IFITM3 (interferon induced transmembrane protein 3)
- PPP2R3A (protein phosphatase 2 regulatory subunit B''alpha)
- CTSD (cathepsin D)
